AB-95-LH34_0.1uM
Homo sapiens, Harmonizome dataset NIBR DRUG-seq U2OS MoA Box Gene Expression Profiles

Dose=0.1uM, Benzamide, N-[3-[6-amino-5-[[1-(1-oxo-2-propen-1-yl)-3-azetidinyl]oxy]-4-pyrimidinyl]-5-fluoro-2-methylphenyl]-4-cyclopropyl-2-fluoro-, irreversible, covalent inhibitor of BTK;Btk tyrosine kinase inhibitor targeting BTK (Novartis, 118107484)

Link: https://pubchem.ncbi.nlm.nih.gov/compound/118107484
Set type: drug perturbation
Association: gene-drug perturbation associations by differential expression of gene following drug perturbation
Measurement: gene expression by RNA-seq

Increased expression (10):
THOC6, MYL2, NDUFAF8, GSTP1, FAU, C19orf33, RPL31, TCEAL7, ROMO1, S100A2

Decreased expression (1):
- TPR (translocated promoter region, nuclear basket protein)
